CRCGN016_MCF10A.WT.HP_24H:C13
Homo sapiens, Harmonizome dataset Carcinogenome Chemical Perturbation Carcinogenicity Signatures

dieldrin 102.48 um perturbation at 24 h in MCF10A.WT.HP (Carcinogenome)

Set type: small molecule perturbation
Association: gene-small molecule perturbation associations by differential expression of gene following small molecule perturbation
Measurement: gene expression by L1000 assay

Increased expression (27):
OXSR1, TICAM1, COMP, WIF1, CNPY3, ZNF586, VAV3, ADO, TBX2, AGR2, CCL2, RAB11FIP2, ARID5B, RAI14, PPP1R13B, SLC25A13, RPP38, NRBF2, CASP7, SPRY2, CARM1, INPP4B, HMGA2, CCL7, PCDHB11,
DHX16, PRRG1

Decreased expression (27):
MSMO1 S100A8 HOXA5 ALDOC HMGCS1 NUSAP1 XPO7 CREB1 BASP1 UQCC1 OAZ2 PARP2 INSIG1 ATG3 UBE3C FDFT1 FADS2 ANXA2 CLCA2 PHF21A CCNB2 SCD COPS7A ARID4B CARTPT
HMGCR ERN2
